Gene list: BRD-K87904882_chelerythrine chloride_PC3_24_h_1.11_um
Species: Homo sapiens
Database: Harmonizome dataset LINCS L1000 CMAP Signatures of Differentially Expressed Genes for Small Molecules
Set type: small molecule perturbation
Association: gene-small molecule associations by differential expression of gene following small molecule perturbation
Measurement: gene expression by L1000 assay

Increased expression (43):
IGKC UGCG COMP PPP1R3C IGLJ3 TCTN1 NNMT IGHD G0S2 CDH11 AGR2 XIST IGLV2-23 CCN2 SLC38A1 BIRC3 TXN C1QB TCN1 1060P11.3 IGHM TOM1L1 CFH IGKV4-1 ENC1
SNRPE GPX2 DYRK3 CFD IGKV1-5 C6orf62 MNDA COXFA4L2 TOX3 STEAP1 MMP3 IGL CHI3L1 STAT1 RAP2A CDK14 ENO2 YWHAE

Decreased expression (27):
- BEX1 (brain expressed X-linked 1)
- CCNI (cyclin I)
- DDX3Y (DEAD-box helicase 3 Y-linked)
- DUSP2 (dual specificity phosphatase 2)
- EBP (EBP cholestenol delta-isomerase)
- EGFL6 (EGF like domain multiple 6)
- GNAS (GNAS complex locus)
- H2BC12 (H2B clustered histone 12)
- HACD1 (3-hydroxyacyl-CoA dehydratase 1)
- HLA-DPA1 (major histocompatibility complex, class II, DP alpha 1)
- KDM5D (lysine demethylase 5D)
- LGR5 (leucine rich repeat containing G protein-coupled receptor 5)
- LY6E (lymphocyte antigen 6 family member E)
- MSMO1 (methylsterol monooxygenase 1)
- PCBP2 (poly(rC) binding protein 2)
- PCP4 (Purkinje cell protein 4)
- PSAP (prosaposin)
- RAMP1 (receptor activity modifying protein 1)
- SCG2 (secretogranin II)
- SERPINA5 (serpin family A member 5)
- SFTPA2 (surfactant protein A2)
- SFTPB (surfactant protein B)
- SMAD7 (SMAD family member 7)
- SOX11 (SRY-box transcription factor 11)
- SPARC (secreted protein acidic and cysteine rich)
- TNFSF10 (TNF superfamily member 10)
- TSPAN7 (tetraspanin 7)
